TTNPB-223
Homo sapiens, Harmonizome dataset CMAP Signatures of Differentially Expressed Genes for Small Molecules

Set type: small molecule perturbation
Association: gene-small molecule associations by differential expression of gene following small molecule perturbation
Measurement: gene expression by microarray

Increased expression (99):
WSCD1, ADAM22, ACACA, TGM5, MYO1F, ZNF460, NUDT4, HOXB7, BEST2, CEBPE, TRIM9, CD6, CDADC1, SEZ6L, FOXC1, MRPL41, CADM3, PCOTH, IL1B, BTG2, TRIM2, ADAP1, FNDC3A, STK11, ENTPD1,
AQP1, VIPR2, GUCA1B, ADAM20, SRPK2, SLC38A3, MAGEA5P, MPZL2, WDR18, DUS2, TFDP2, PHLDA1, TRIM31, TMEM161A, LIAS, CORO2A, DYSF, PRB1, CNKSR1, ACACB, ADARB1, MOB3B, ADARB2, RFPL2, LAMA3,
WDR1, SAT1, CYP2D6, PSAT1, PCTP, MAOA, EFNB3, MYL10, ZNF3, RAPGEF3, KRT75, STRA6, PIP5K1A, SPON1, MYOC, CFAP70, GABBR2, ELF3, PART1, SKAP2, BRCA2, SLC28A1, CYP26A1, SOX9, LOC100127972,
TRIL, TMPRSS4, TCEA2, CDK3, BMP8B, RPL35A, AGPAT2, HOXA5, MINDY3, TRAK1, INTS15, SCNN1A, OTUB2, BDKRB2, HUS1, PDE4DIP, MINK1, CLMN, CYP26B1, HOXA1, PARVA, CARTPT, IFNA21, BIN1

Decreased expression (94):
- ABLIM3 (actin binding LIM protein family member 3)
- ANKRD36B (ankyrin repeat domain 36B)
- ASIP (agouti signaling protein)
- ATF7 (activating transcription factor 7)
- BBC3 (BCL2 binding component 3)
- BEND5 (BEN domain containing 5)
- BEST1 (bestrophin 1)
- C1orf159 (chromosome 1 open reading frame 159)
- CBX2 (chromobox 2)
- CHRNB2 (cholinergic receptor nicotinic beta 2 subunit)
- CHST12 (carbohydrate sulfotransferase 12)
- CLIP3 (CAP-Gly domain containing linker protein 3)
- CLTCL1 (clathrin heavy chain like 1)
- CNGB3 (cyclic nucleotide gated channel subunit beta 3)
- COBL (cordon-bleu WH2 repeat protein)
- COQ8B (coenzyme Q8B)
- CPTP (ceramide-1-phosphate transfer protein)
- CRYAA (crystallin alpha A)
- CYP19A1 (cytochrome P450 family 19 subfamily A member 1)
- CYP2B7P (cytochrome P450 family 2 subfamily B member 7, pseudogene)
- DAGLA (diacylglycerol lipase alpha)
- DDX41 (DEAD-box helicase 41)
- EAF2 (ELL associated factor 2)
- ECE2 (endothelin converting enzyme 2)
- EFNA3 (ephrin A3)
- EMID1 (EMI domain containing 1)
- ERN2 (endoplasmic reticulum to nucleus signaling 2)
- FBXO22 (F-box protein 22)
- FGFBP1 (fibroblast growth factor binding protein 1)
- FZD4 (frizzled class receptor 4)
- GATA1 (GATA binding protein 1)
- GNB3 (G protein subunit beta 3)
- GPC3 (glypican 3)
- GRTP1 (growth hormone regulated TBC protein 1)
- HOXD11 (homeobox D11)
- IL18RAP (interleukin 18 receptor accessory protein)
- IL36RN (interleukin 36 receptor antagonist)
- IL4R (interleukin 4 receptor)
- IRS4 (insulin receptor substrate 4)
- KLHL3 (kelch like family member 3)
- KREMEN2 (kringle containing transmembrane protein 2)
- LEFTY2 (left-right determination factor 2)
- LHX2 (LIM homeobox 2)
- LHX6 (LIM homeobox 6)
- LMTK1 (lemur tail kinase 1)
- LOC100131510
- LOC257152
- MAFB (MAF bZIP transcription factor B)
- MAPK3 (mitogen-activated protein kinase 3)
- MGC2889 (uncharacterized protein MGC2889)
- MRNIP (MRN complex interacting protein)
- MTARC1 (mitochondrial amidoxime reducing component 1)
- MUL1 (mitochondrial E3 ubiquitin protein ligase 1)
- MYL1 (myosin light chain 1)
- NELFE (negative elongation factor complex member E)
- NXPH3 (neurexophilin 3)
- OVOL1 (ovo like transcriptional repressor 1)
- PARP8 (poly(ADP-ribose) polymerase family member 8)
- PDHA2 (pyruvate dehydrogenase E1 subunit alpha 2)
- PGBD5 (piggyBac transposable element derived 5)
- PLEKHA1 (pleckstrin homology domain containing A1)
- POLR1F (RNA polymerase I subunit F)
- POMT2 (protein O-mannosyltransferase 2)
- PRKG2 (protein kinase cGMP-dependent 2)
- PRSS53 (serine protease 53)
- PYGB (glycogen phosphorylase B)
- RDH5 (retinol dehydrogenase 5)
- REPS2 (RALBP1 associated Eps domain containing 2)
- RTL10 (retrotransposon Gag like 10)
- S100A1 (S100 calcium binding protein A1)
- SAMHD1 (SAM and HD domain containing deoxynucleoside triphosphate triphosphohydrolase 1)
- SCARA3 (scavenger receptor class A member 3)
- SGTA (small glutamine rich tetratricopeptide repeat co-chaperone alpha)
- SLC7A7 (solute carrier family 7 member 7)
- SLURP1 (secreted LY6/PLAUR domain containing 1)
- SMPD2 (sphingomyelin phosphodiesterase 2)
- SPTBN2 (spectrin beta, non-erythrocytic 2)
- ST6GALNAC2 (ST6 N-acetylgalactosaminide alpha-2,6-sialyltransferase 2)
- STAB2 (stabilin 2)
- SURF2 (surfeit 2)
- TEDC2 (tubulin epsilon and delta complex 2)
- TET3 (tet methylcytosine dioxygenase 3)
- TMEM121 (transmembrane protein 121)
- VPS39 (VPS39 subunit of HOPS complex)
- VTCN1 (V-set domain containing T cell activation inhibitor 1)
- WNT3 (Wnt family member 3)
- XPNPEP2 (X-prolyl aminopeptidase 2)
- XYLT2 (xylosyltransferase 2)
- ZFP36 (ZFP36 zinc finger CCCH-type)
- ZNF32 (zinc finger protein 32)
- ZNF35 (zinc finger protein 35)
- ZNF446 (zinc finger protein 446)
- ZNF654 (zinc finger protein 654)
- ZNF668 (zinc finger protein 668)
